Organism: Homo sapiens
Source: Harmonizome dataset LINCS L1000 CMAP Chemical Perturbation Consensus Signatures
Set type: small molecule perturbation
Association: gene-small molecule associations by differential expression of gene following small molecule perturbation
Measurement: gene expression by L1000 assay

Increased expression (2):
PARP2 METTL17

Decreased expression (2):
- C5 (complement C5)
- RPS4Y1 (ribosomal protein S4 Y-linked 1)

Set: SA-1920722
